Organism: Homo sapiens
Source: Enrichr library LINCS L1000 Chem Pert
Set type: genes differentially expressed after treatment with a drug or compound
Resource: https://clue.io/

Up-regulated or higher (7):
AGRN, CDHR1, EPS15, HESX1, IFNA2, PMAIP1, PTK2B

Down-regulated or lower (9):
ACTR5, AMD1, ANK2, BAD, GABRG2, GP9, PUF60, ZSCAN12, ZYX

Gene list: CPC006 HCC515 24H-pf 750-80.0
